# Ferulic acid_NCI-H2030

Organism: Homo sapiens
Source: Harmonizome dataset Tahoe Therapeutics Tahoe 100M Perturbation Atlas
Set type: drug perturbation
Association: gene-drug perturbation associations by differential expression of gene following drug perturbation
Measurement: gene expression by RNA-seq

Ferulic acid perturbation in NCI-H2030 cell line (Tahoe Therapeutics)

Increased expression (100):
PM20D1, PABPC1, EEF2, GRAMD1B, HSP90AA1, TPM3, HNRNPA1, AKAP12, HSPA8, RPL3, PDE4D, DYNC1H1, MYH9, APP, HNRNPA2B1, ERRFI1, EEF1A1, HSP90AB1, TFPI2, TXNRD1, MCL1, RPS4Y1, TM4SF1, MKI67, YBX1,
MACF1, ITGB1, WDR43, CRIM1, IGF2, FGB, EGR1, AP2B1, CYP24A1, PLEC, FLNA, SPTBN1, TOP2A, UBASH3B, PKM, PPP3CA, RPS10, NEDD4L, ASPH, SPAG5, PRKDC, RPS12, PRRC2A, NOLC1, PDLIM5,
BNIP3L, PFDN2, PTP4A1, NUP58, ECT2, RERE, ARL5B, DHX15, MSN, CAMTA1, LANCL1, EIF4A1, DGKD, SLC38A2, ANLN, UBR5, P4HB, YBX3, SRRM2, TRA2B, DDAH1, ACTN1, BMP6, HDGF, NUMA1,
CENPF, YWHAE, UBAP2L, PSMD14, PDIA6, HYOU1, SYNCRIP, CCL5, WWOX, USP3, DNAJC5, SFTPA2, FAM168A, HIVEP2, EIF3E, EIF3H, POTEF, RPS17, TNIP1, RAD21, KIF23, MEF2D, FAT1, EIF4A3, SET

Decreased expression (100):
- MT2A (metallothionein 2A)
- VIM (vimentin)
- ERO1A (endoplasmic reticulum oxidoreductase 1 alpha)
- PITPNC1 (phosphatidylinositol transfer protein cytoplasmic 1)
- IER3 (immediate early response 3)
- FTL (ferritin light chain)
- IGFBP3 (insulin like growth factor binding protein 3)
- HSPA5 (heat shock protein family A (Hsp70) member 5)
- PYGL (glycogen phosphorylase L)
- TPT1 (tumor protein, translationally-controlled 1)
- CYP1B1 (cytochrome P450 family 1 subfamily B member 1)
- GAPDH (glyceraldehyde-3-phosphate dehydrogenase)
- CXCL8 (C-X-C motif chemokine ligand 8)
- RPLP1 (ribosomal protein lateral stalk subunit P1)
- PLOD2 (procollagen-lysine,2-oxoglutarate 5-dioxygenase 2)
- RPL31 (ribosomal protein L31)
- CAVIN1 (caveolae associated protein 1)
- EGFR (epidermal growth factor receptor)
- USP34 (ubiquitin specific peptidase 34)
- EIF1 (eukaryotic translation initiation factor 1)
- CDK13 (cyclin dependent kinase 13)
- DHRSX (dehydrogenase/reductase X-linked)
- COXFA4L3 (cytochrome c oxidase associated subunit FA4L3)
- BICC1 (BicC family RNA binding protein 1)
- LOC102724023 (glutamine amidotransferase class 1 domain containing 3B)
- RBM25 (RNA binding motif protein 25)
- MTHFD1L (methylenetetrahydrofolate dehydrogenase (NADP+ dependent) 1 like)
- EIF4G3 (eukaryotic translation initiation factor 4 gamma 3)
- RPS6 (ribosomal protein S6)
- OSMR (oncostatin M receptor)
- NEBL (nebulette)
- NEMF (nuclear export mediator factor)
- SOS1 (SOS Ras/Rac guanine nucleotide exchange factor 1)
- RPL35A (ribosomal protein L35a)
- NUMB (NUMB endocytic adaptor protein)
- FBXL2 (F-box and leucine rich repeat protein 2)
- HLA-E (major histocompatibility complex, class I, E)
- GNB1 (G protein subunit beta 1)
- RPS29 (ribosomal protein S29)
- NAV3 (neuron navigator 3)
- NIPBL (NIPBL cohesin loading factor)
- TPM4 (tropomyosin 4)
- ERBIN (erbb2 interacting protein)
- SCD (stearoyl-CoA desaturase)
- BICD1 (BICD cargo adaptor 1)
- KIF13A (kinesin family member 13A)
- HDAC9 (histone deacetylase 9)
- ARB2A (ARB2 cotranscriptional regulator A)
- TANC2 (tetratricopeptide repeat, ankyrin repeat and coiled-coil containing 2)
- TNFAIP8 (TNF alpha induced protein 8)
- ARHGAP26 (Rho GTPase activating protein 26)
- MSRB3 (methionine sulfoxide reductase B3)
- ASH1L (ASH1 like histone lysine methyltransferase)
- S100A6 (S100 calcium binding protein A6)
- HLA-A (major histocompatibility complex, class I, A)
- THSD4 (thrombospondin type 1 domain containing 4)
- EHBP1 (EH domain binding protein 1)
- RSPRY1 (ring finger and SPRY domain containing 1)
- TTC3 (tetratricopeptide repeat domain 3)
- DHRS7 (dehydrogenase/reductase 7)
- ARIH1 (ariadne RBR E3 ubiquitin protein ligase 1)
- SENP6 (SUMO specific peptidase 6)
- NABP1 (nucleic acid binding protein 1)
- CD99 (CD99 molecule (Xg blood group))
- KCNMA1 (potassium calcium-activated channel subfamily M alpha 1)
- ARHGEF28 (Rho guanine nucleotide exchange factor 28)
- RPS24 (ribosomal protein S24)
- RPL28 (ribosomal protein L28)
- HMGA2 (high mobility group AT-hook 2)
- DOCK4 (dedicator of cytokinesis 4)
- SQSTM1 (sequestosome 1)
- ZBTB20 (zinc finger and BTB domain containing 20)
- RALGAPA1 (Ral GTPase activating protein catalytic subunit alpha 1)
- HLA-B (major histocompatibility complex, class I, B)
- VDAC1 (voltage dependent anion channel 1)
- GNAS (GNAS complex locus)
- MTDH (metadherin)
- LRCH3 (leucine rich repeats and calponin homology domain containing 3)
- ZFR (zinc finger RNA binding protein)
- TIMP1 (TIMP metallopeptidase inhibitor 1)
- FBXO11 (F-box protein 11)
- WASF2 (WASP family member 2)
- SH3KBP1 (SH3 domain containing kinase binding protein 1)
- PCNX4 (pecanex 4)
- TRIP11 (thyroid hormone receptor interactor 11)
- PIP5K1A (phosphatidylinositol-4-phosphate 5-kinase type 1 alpha)
- HLCS (holocarboxylase synthetase)
- ARID4B (AT-rich interaction domain 4B)
- SNX6 (sorting nexin 6)
- WDR70 (WD repeat domain 70)
- EPC1 (enhancer of polycomb 1)
- CALM1 (calmodulin 1)
- ATG7 (autophagy related 7)
- PIBF1 (progesterone immunomodulatory binding factor 1)
- ARID2 (AT-rich interaction domain 2)
- RAI14 (retinoic acid induced 14)
- SPDYA (speedy/RINGO cell cycle regulator family member A)
- LMAN1 (lectin, mannose binding 1)
- S100A10 (S100 calcium binding protein A10)
- RPS27A (ribosomal protein S27a)
